# Mapping Alveolar Developing Scgb1A1 GSE148647 1

Organism: Mus musculus
Source: Enrichr library RNAseq Automatic GEO Signatures Mouse
Set type: genes differentially expressed between conditions of a GEO RNA-seq study

Up-regulated or higher (250):
Asrgl1, Rock2, P2ry14, Styk1, Erhrt-ps, HIST1H2AP, Afap1, mt-Atp8, Dennd1b, Asap3, Rad51ap1, Pkig, Hnrnpll, Kif13b, Ehmt1, Pign, Tamm41, B4galt1, Jmjd1c, Idh3a, Ddx50, Lin7c, Gda, Nectin3, Cenpf,
Zbed6, Caps2, Syne4, Pax9, Knl1, Stx3, Cldn23, Coro2b, Tex13b, Desi2, Sos2, Cspp1, Epas1, B230219D22Rik, Dab2, Slc7a3, Nsg1, Zim1, 5330438D12Rik, Shprh, Gcc2, Clec2l, Lyset, Fut4, Pabir2,
Tmem64, Asb18, Gpalpp1, Upf2, Sdhaf1, Spef2, Smad1, Pdzd8, Elf1, Gm43498, Rab14, Gdpd5, Pkib, Ptgs1, Miga1, Gk5, Slc15a1, Pdik1l, Cimap1c, C2cd5, Ada, Gnpda2, Slc39a2, Cpeb3, Homer1,
Hs3st3b1, Cdh10, Cyb561, Cd2ap, Mtmr1, Gxylt1, Dnmt3b, Dmd, Map3k1, Ube2r2, Ppp6r3, Tmem65, Slc25a23, Vmn2r29, Rif1, Tmem106b, Pcmtd1, Nucks1, Cdc25c, Akap1, Lemd3, Rlim, Scgb3a2, Prickle2, Uaca,
Sorbs1, Apmap, Tcaf1, Atrx, Dynlt1b, Gm7909, Gm26920, Vps54, Gm3973, Gm7993, Wdr76, Or6d12, Thap1, Clasp2, H2ac23, Arsg, Dysf, Slc4a8, Gm9964, Lcorl, Cxcr2, Rad21, Cnot6, Uchl3, Lrrc39,
P2ry12, Abhd17b, Rph3a, Fmr1, Fam171a1, Vangl1, Tmf1, Me3, Rapgef5, Arid4b, D630023F18Rik, Pkn2, Spag5, Uvssa, Erbin, Cenpe, Cldn34c1, Bpifc, Slf2, Gm21244, Rbm27, Thsd7b, Nanos1, Eif2s3x, Ppp1r3f,
Sema3e, Cenpa, Ccl6, Fam241a, Adgrl3, Scml4, Trappc2, Gpcpd1, Crim1, Acmsd, Ces2b, Ythdc2, Rbm3, Ptpn12, B430203G13Rik, Lats1, Cep89, Fam76b, Tmprss11a, Ppm1e, Ifitm2, AB124611, Dennd4c, Vmn1r-ps135, Ube2v2,
Kdm6a, Mib1, Senp7, Mbtps2, Kcnmb1, Gm3362, Rbm8a2, Stap2, Cyld, Camk2d, Phxr4, Topbp1, Tcf7l2, Zfyve16, Lrrc58, Hnrnpr, Taf3, Dkk2, Ercc6l2, Nr4a2, Csgalnact2, Gm44715, R3hdm1, Slc35g1, Unc5d,
Tigd2, G2e3, Gucy2e, Radx, Lrrc74b, Med14, Creb5, Pten, Gm10447, Sft2d1rt, Lrg1, Kctd4, Thoc2, Plaat3, Gp1ba, Gpatch2, Emp1, Gm14537, Ccnb2, Sgms1, Acadl, Muc6, GM21897, Evi5, Pax8,
Slc25a36, Supt16, Mtarc1, Zfp182, Itgav, Qki, Slc13a4, Zfp189, Slc39a8, Trim59, Trim52, Fndc3a, Gm13590, Acap2, Mapk10, Cul5, S100a6, Pde4d, Pds5a, Tspan7, Vma21, Cox7c-ps1, Zgrf1, Nsmaf, Crebl2

Down-regulated or lower (249):
Ext1, Arnt2, Vps72, Rasip1, Insig1, Eno3, Gtf3c4, Tmt1a, Hcls1, Pfn2, Gbp6, Gm9285, Wdsub1, Sirt6, Sil1, Zfp622, Tcp10b, Ogfr, Mocs1, AC149090.1, P2ry2, Mvp, Gm11478, Atf6b, Ubr4,
Brd2, Serpinb12, Hid1, Abcb10, Icam1, Dok1, H2-K1, Tkt, Tle6, Ttc39c, Syt11, Flii, Tmem106a, Mipep, Erdr1x, Il27ra, Tbcel, IL1F9, Plod3, Hspa1a, Gadd45b, Hspa1b, Neto2, Calr, Foxp4,
Aacs, Btd, Tmem201, Tex19.1, Esam, Tnip1, Zmiz2, Napsa, Slc49a3, Nsfl1c, Rtf2, Pfkm, Mst1r, Dyrk2, Mep1a, Cntnap1, Zscan18, Ldlr, Arhgef2, Asl, Mpp7, Hck, Mtss2, Mccc1, Trex1,
Traf2, Ppm1n, Clec4e, Arhgdib, Tmem144, Naip2, Psmd3, Tuba1a, Cyp51, Rnase6, Clcf1, Lss, Kif3c, Slc16a13, Fut7, Acsf2, Zfp566, Eral1, Sqle, Gm10359, Slc4a2, 1700030C10Rik, Gm44126, Trim65, Samhd1,
Spag7, Adgre1, Crtc1, Osbpl3, Hsp90ab1, Sod2, Ahsa1, Fgr, Zfand2b, Pcid2, Gadd45g, Dnpep, Rdh11, Psd, F10, Rnf181, Tnfrsf8, Eif3d, Kat5, Fdps, Hmgcr, Scgb1a1, Tapbp, Ppfibp2, Zfp987,
Mpnd, Sqor, Cbx4, Bin2, Pdia6, Hmgcs1, Stxbp1, Ncf2, Alas1, Rras, Agtrap, Acp5, Mief2, Utp11, Dhdds, Vill, Hsp90aa1, Aars2, Fkbp4, Lrrc25, Cbr3, Noxred1, Lgals3bp, Stoml1, Nrbp1,
Pias4, Pisd-ps1, Nfkbid, Clec4n, Nsdhl, Mblac2, Cfb, Cxcl3, Idi1, Ampd3, Nkiras2, Fkbpl, Zfp493, Nadk, Plxna3, 1810055G02Rik, Derl3, Dhcr7, Cxcl2, Ehd2, Fdft1, Med11, Med16, Hp, Prdx5,
Gpi1, Nbeal2, Rela, Ap5b1, Pilra, Rit1, Slc25a1, Acoxl, Siglece, Cybb, Hvcn1, Pilrb2, Zfp472, Abcd4, Ptch1, Dnajb12, Tnf, Lrrc51, H2-K2, Igsf6, Taldo1, Anapc2, Spata13, Scarf2, Slc35d2,
Dok2, Ptprj, Cacnb1, Dnajb2, Nfkb2, Stx4a, Msmo1, Csf1r, Bahd1, Pias3, Zc3h12c, Stab1, Psmd4, Mvd, Xrcc1, Tuba4a, Hsd3b7, Smpdl3b, Rnf31, Tifa, Cdc37, Slc39a4, Numbl, Srebf2, Mvk,
Psma7, Marcksl1, Ccrl2, Pdp2, Stac2, Relb, Rhob, Pofut2, Dync1h1, Tsku, Pogk, Gpr84, Lig3, Pilrb1, Trp53, Ring1, Irak3, Srfbp1, Met, Gm12671, Ptges, Icosl, Mocos, Bend3

Study: GSE148647
